Organism: Homo sapiens
Source: Enrichr library LINCS L1000 Chem Pert
Set type: genes differentially expressed after treatment with a drug or compound
Resource: https://clue.io/

Up-regulated or higher (158):
DDX3Y EIF4B HSD17B11 MAP1LC3B KLF9 WDR45 DDIT4 CA2 TRIB3 LOC728855 CD59 TSC22D3 H2BC12 GSN PNRC1 TMEM50A SPINK1 IGL ABHD4 NUPR1 CCN3 SNX6 MXI1 PRKD2 WIPI1
DTX4 CP VGLL4 MKRN1 MAVS PDK4 HECA PCK2 BRD8 HOXC10 BIRC3 UBE2B LITAF UBXN1 PROM1 TAX1BP1 PRAF2 RB1CC1 NFKBIB EIF1AY SYF2 HERC5 KRT17 RETREG2 CA11
KIF20A IGBP1 SMIM7 HSD17B2 MT1X HTATIP2 PROS1 KDM3A TPP1 GABARAPL2 HBP1 SLC4A4 DNAJB2 BDH2 RRAGD CYTH1 GABARAP TTC39A SOD2 APOD GPX3 H3C10 BCL3 SWAP70 DDIT3
HOXC6 ADAM28 UGDH ATF4 YPEL5 CBLB PHGDH RUNX3 IFI6 MT1F GRAMD2B SH3BGRL RRAGC DHRS7 GSDMB NTRK2 CDK19 H2AC25 SORBS3 RNASE1 TPBG SAT1 PTCH1 MARF1 MARCKSL1
LBH RSRP1 MICB MKNK2 SELENOP GPNMB POLD4 CXCL5 DEPP1 XYLT1 OPTN AVIL CYBRD1 TNIP1 HERC6 SLC38A2 NPC2 RABAC1 FKBP1B AARS1 EPHA3 H2BC5 MAOA SLC6A14 BCL6
CSNK2A2 LETMD1 KLHL24 CHI3L1 KAT2B GLUL LASP1 H1-0 ARMCX6 IFRD1 RAB9A H1-2 RAB13 DHRS3 C1RL ADH1C ARMCX2 RBP1 RPS4Y1 ARL6IP1 MMP7 RARRES1 MARCHF8 ASNS RPS6KA2
CCNG2 MEGF9 ZSWIM8 CRYAB H2AC6 H2BC12L KYNU BNIP3L

Down-regulated or lower (145):
AGPAT5, APOC1, AQP3, ATP2C1, ATP5MC1, BLMH, BOP1, BZW2, C1QBP, CACYBP, CAD, CCN1, CCN2, CD24, CDC25A, CDC45, CDC6, CDCA4, CDH11, CKAP4, COL10A1, COL14A1, COL1A2, CSE1L, CTPS1,
DCN, DCTD, DCTPP1, DLK1, DPH2, DTL, EDEM1, EEF1E1, EFNB2, EIF1AX, ELOVL6, ENC1, ESR1, FABP1, FABP5, FAH, FAM216A, FASN, FBLN1, FDPS, FEN1, FGFBP1, FGFR4, FOSL1, GINS2,
GNG11, GTF2A2, H4C3, HMGCS1, ID1, IER3, IFRD2, INHBA, IPO5, ITGA6, ITGB5, KCTD12, LDHB, LEF1, LGALS3BP, LGR5, LIPG, LOXL1, LRP8, MCAM, MCM10, MCM2, MCM3, MCM6, MMP12,
MRPL3, MRTO4, MYBL2, MYC, NEFH, NFE2L3, NME1, NOLC1, NOP16, NR2F2, NR3C1, NREP, NRP1, NUP210, OAT, ODC1, P2RX5, PAICS, PCCB, PCP4, PDIA6, PDSS1, PFAS, PHLDA1, PHLDA2,
PNO1, POLE2, POLR3K, PRMT1, PUM3, PUS7, RAB4A, RANBP1, RFC3, RRM2, RRP12, RRS1, RUVBL1, SCARB1, SDC1, SFN, SINHCAF, SKIC8, SKP2, SLC19A1, SLC25A15, SMYD3, SORD, SQLE, SRGN,
SRM, SRPRB, STC1, SYNCRIP, TARBP1, TFRC, THBS1, TIMM8B, TMEM158, TMEM97, TRAP1, UNG, UXS1, VARS1, VCAN, VSNL1, WDR12, WDR77, WNT5A, XIST

Set: LJP005 HT29 24H-HG-5-113-01-10
